# Genes Changed In Cerebellum Of 5 Week Old ATXN1[82Q] Vs WT GSE122099

Organism: Mus musculus
Source: Enrichr library HDSigDB Mouse 2021
Set type: gene signatures collected for Huntington's disease research
Resource: https://www.hdinhd.org/

Genes (654):
Aar2, Aatf, Abca1, Abhd6, Ablim2, Acsl4, Actg1, Actr3, Acvr1c, Adam23, Adamts18, Adamts3, Adgrg1, Adprhl1, Aff1, Agfg1, Agfg2, Agt, Ajap1, Ak5, Akain1, Akirin1, Aldoc, Amz1, Ankrd33b,
Ankrd45, Anks1b, Ap1ar, Ap2b1, Apod, Apoe, Arap1, Arap2, Arhgap20, Arhgap26, Arhgap31, Arhgap32, Arhgap5, Arhgef19, Arhgef33, Armh4, Arpc5l, Asb4, Asph, Astn2, Atl2, Atp1a2, Atp1a3, Atp1b1, Atp2a2,
Atp2a3, Atp2b2, Atp6v1g2, Atp8b2, Atrnl1, B3galnt2, B3gat1, B3glct, B3gnt5, B4galnt3, Bach2, Bahcc1, Baiap2, Banp, Bcan, Bcar1, Bcl11a, Bcl2l1, Bdnf, Bean1, Bend6, Birc2, Bmf, Bmp1, Bmp8a,
Btbd10, Bzw2, C1qa, C1qc, C4b, Cabp7, Cacna1g, Cacna2d2, Cacnb2, Cacnb4, Cacng2, Calb1, Calm1, Calm2, Camk2a, Cap2, Capn10, Casp3, Casp9, Casq2, Cbln1, Ccdc106, Ccdc107, Ccdc120, Ccdc3,
Ccdc50, Ccdc92, Cck, Ccm2, Ccn3, Ccno, Cdc20, Cdc42ep4, Cdk16, Cdk5r2, Cdon, Cds1, Cemip, Cep104, Cep126, Cep72, Cep76, Cerk, Cfl1, Chn1, Chn2, Chrdl1, Chst8, Cirbp, Cldnd1,
Clec2l, Clmn, Clstn2, Clstn3, Clu, Cmpk1, Cmya5, Cnih2, Cntn3, Coch, Col18a1, Col2a1, Col4a1, Col5a1, Col6a1, Col6a2, Colec10, Corin, Coro2b, Cox4i2, Cox6b2, Cpeb1, Cpne9, Creb5, Creg1,
Crkl, Crlf1, Csad, Csdc2, Csf1r, Ctsl, Cttnbp2, Cx3cr1, Cyp27a1, Cystm1, Cyth3, Dach1, Dagla, Dap, Dbndd1, Dbndd2, Dcun1d5, Dgkg, Dgkh, Dgkz, Dipk1b, Dipk2a, Diras2, Dlg2, Dlgap4,
Dmd, Dner, Doc2b, Dolpp1, Dpp10, Dpy19l3, Dusp10, Dusp4, Dusp6, Dyrk3, Ebf1, Ebf2, Ece1, Eef1akmt1, Eif2ak2, Elfn2, Elmo1, Elovl2, Epor, Eps8l2, Erg28, Erp29, Espn, Etv1, Etv4,
Ext1, F2r, Faap100, Fam107b, Fam117a, Fam131a, Fam13b, Fam168b, Fam174b, Fam184b, Fam222a, Fam78b, Far2, Fbln7, Fbxl22, Fem1c, Fgd3, Fgf11, Fgf7, Fgfr1, Fmod, Fndc4, Foxk1, Foxk2, Foxp4,
Gabbr1, Gabbr2, Gabra1, Gad1, Gal3st3, Galnt15, Galr1, Garnl3, Gas1, Gask1b, Gchfr, Gcnt1, Gde1, Gdf11, Gdpd1, Gfap, Gfod1, Gfod2, Gja1, Gjb2, Gnai1, Gnal, Gnao1, Gnaq, Gng13,
Gpm6b, Gpr37l1, Gpr63, Gprasp1, Gprc5b, Gprin3, Gria3, Grid2, Grid2ip, Grik1, Grik4, Grm1, Gskip, Hapln4, Hdc, Heatr5a, Hes3, Hipk3, Hk2, Hmcn1, Homer3, Hopx, Hpca, Hpcal1, Hrh3,
Hrk, Hspa12a, Hspa14, Htr1b, Htra1, Icmt, Id2, Idi1-ps1, Ier3, Ift57, Igfbp5, Impg2, Inhbb, Inpp1, Inpp4a, Inpp5a, Inpp5e, Insyn1, Ipo5, Isoc1, Itgax, Itgb1bp1, Itgb6, Itm2b, Itm2c,
Itpka, Itpkb, Itpr1, Jarid2, Kalrn, Kcna6, Kcnab1, Kcnc3, Kcng4, Kcnip1, Kcnip4, Kcnma1, Kcnmb4, Kcnq3, Kcnq4, Kctd1, Kctd12, Kif3c, Kifap3, Klhl4, Ksr2, Lancl1, Large1, Larp1, Ldha,
Leng8, Lgi3, Lhfpl2, Lhpp, Lhx1, Lhx5, Limd2, Lingo3, Lingo4, Lmo2, Lmo7, Lpcat4, Lpgat1, Lrch1, Lrp8, Lrrc73, Lrrfip1, Lrrn1, Lrrn2, Lrrtm3, Luzp2, Lyn, Map2k1, Map3k20, Map7d2,
Mapre2, Mapt, Mcam, Mdfi, Meg3, Metrn, Mfap3l, Mfhas1, Mfsd12, Mif, Miga2, Mlph, Mmd2, Mmp12, Mprip, Mpv17l2, Mrc1, Mrps25, Msmo1, Mtcl2, Mtfr1l, Mtss1, Mttp, Mturn, Mxra7,
Mycl, Myo10, Myo18b, Myof, N4bp3, Narf, Necab2, Necab3, Nek2, Nell1, Neto2, Nexn, Ninl, Nlgn2, Nlrp10, Nme2, Nnat, Nog, Nol3, Nomo1, Npr1, Nptn, Nptx1, Nptxr, Nr2f6,
Nrg1, Nrk, Nrsn2, Nsg1, Nsg2, Ntng1, Ntsr2, Nup93, Nwd2, Odf2, Opn3, Orai2, Otoa, Padi2, Pappa, Paqr7, Parp1, Paxbp1, Pbp2, Pcdh20, Pcdh7, Pcdha10, Pcdhac1, Pcdhac2, Pcdhgc3,
Pcp2, Pcp4, Pcsk6, Pdcl, Pde1c, Pde2a, Pde5a, Pde9a, Pepd, Per2, Pex26, Pfpl, Pgr, Phtf2, Pi4k2a, Pigs, Pigt, Pitpnm1, Pitpnm3, Pkp3, Pla2g7, Plcb3, Plcb4, Plcd3, Plekhd1,
Plekhg5, Plpp6, Plppr2, Plppr5, Plxdc1, Pogk, Polr2a, Polr3k, Ppard, Ppm1j, Ppp1r14bl, Ppp1r16b, Ppp1r17, Ppp1r1b, Ppp4r4, Pptc7, Prg4, Prkab2, Prkcd, Prkcg, Prkg1, Prmt8, Psd2, Ptch1, Ptchd4,
Ptpn2, Ptprm, Ptprn, Ptprr, Pvalb, Rab11fip4, Rab3d, Rasl11b, Rbm19, Rd3l, Rdh11, Reep2, Rgs7bp, Rgs8, Rheb, Rhobtb2, Rhod, Rhou, Rims4, Rmdn3, Rnf19b, Robo2, Rora, Rps17, Rps6ka3,
Rspo3, Rtel1, Rtn1, Ryr3, Sack1d, Samd8, Sbk1, Sccpdh, Scn1b, Scn2b, Scn4b, Sdc2, Sec61a1, Selenos, Selenow, Sema3a, Sema7a, Senp2, Septin11, Septin3, Septin4, Septin5, Septin7, Sestd1, Shank1,
Shank2, Shfl, Shisa6, Siah2, Sipa1l1, Skor2, Slc17a8, Slc1a3, Slc1a6, Slc20a1, Slc22a15, Slc35c1, Slc39a10, Slc41a3, Slc5a1, Slc66a2, Slc6a5, Slc6a6, Slc7a11, Slc7a2, Slc9a3, Slitrk3, Smim13, Smpx, Sned1,
Sorl1, Sowahb, Spag5, Spcs3, Spire1, Spns2, Spred1, Spred2, Spry4, Sptbn2, Srebf1, Srgap1, Srl, St6galnac6, Stac, Steap2, Stil, Stim1, Stk17b, Strap, Strip2, Strn3, Susd4, Svil, Sybu,
Sycp1, Syndig1, Syt7, Sytl2, Tacc1, Tafa3, Tbc1d22b, Tdrkh, Tecr, Tenm2, Tex261, Tfg, Th, Thap12, Them6, Thsd4, Thy1, Thyn1, Tlnrd1, Tm6sf1, Tmem123, Tmem158, Tmem164, Tmem200b, Tmem35a,
Tmem38a, Tmem41a, Tmem59l, Tmem64, Tmem70, Tmprss2, Tmtc1, Tnc, Tnfrsf12a, Tollip, Tpm2, Tprkb, Trabd2b, Trappc5, Trib1, Trim16, Trim17, Trim37, Trim9, Trnp1, Trpc3, Tspan11, Tspan13, Tspan14, Tspan5,
Ttll4, Ttll5, Tuba4a, Tuba8, Tubb2b, Tyro3, Ubash3b, Ubl3, Unc13c, Unc5b, Usp3, Usp46, Usp6nl, Vapa, Vps26b, Vwa7, Vwa8, Wiz, Wnt3, Wsb2, Xk, Xkr4, Yif1b, Ywhah, Zbtb46,
Zdhhc14, Zdhhc5, Zfpm1, Zmat3

Study: GSE122099
